Rat femur 26 weeks vs 52 weeks GDS509 aging:268
Rattus norvegicus, Enrichr library Aging Perturbations from GEO

Study: GDS509
Set type: genes differentially expressed between older and younger samples
Resource: http://www.ncbi.nlm.nih.gov/geo/

Up-regulated or higher (449):
Rab11fip3, Pdia6, Itm2b, S100a9, Litaf, Tpst2, Tpm3, LOC683399, Stk38, Minpp1, mt-Co2, Ppp1r21, Nfkb1, Scamp2, Hnrnpu, Nme2, LOC100361259, Fen1, Ndufs6, Rplp2, Trim8, Hnrnpa3, Rt1-ec2, Pttg1, Tnk2,
Psma6, Zranb2, Ywhab, Rps11, C3, Ppif, Tomm6, Hmox1, Rbck1, Hsp90aa1, Cfl1, Metap2, LOC100362543, Ighg1, Fabp6, Spta1, Dgat1, Rps26, RT1-Cl, Tln1, LOC366772, Insig1, Psmb1, Lipe, Id2,
Fcgr2al1, Gnb2, Rps21, Atp5mc2, Acsl5, Hmgb2, Lamp1, Ptpn6, Aldh2, Gata1, Fau, Tmsb10, Xdh, Rack1, Rpl41, Rpl10a, Raf1, Ceacam1, Lpl, Myadm, Calm1, Tsc22d1, Mmp9, Lims1, Ctdsp1,
Rab6a, Ca3, Slfn2, Ppp1cc, Cdk4, Slc40a1, Cbfb, Spn, Tkt, Auh, Defa5, Mcm6, Ccnl1, Pf4, Tf, Thrsp, Rpl17-ps1, Mycbp2, Myl12b, Tcp11l2, Slc25a11, Irf1, H2AFX, HIAT1, Rpl27,
Rpl3, Aph1a, St3gal5, Rpl15, H19, Mapk14, Smc1a, Mt1a, Gpx4, Pcna, Eif3d, Kifc1, S100a8, Lta4h, Lyz2, Myl2, Pomp, Psmd11, Ehmt2, Rps24l7, Capg, Nktr, Ptov1, Tprg1l, Cfd,
Prr13, Rpl5, Irf7, Calm2, Arrb2, Btg1, LOC687048, Fcgrt, Sri, Ppp2r5a, Cox5b, G6pd, Arf6, Sncg, Rps10, Prdx2, Prkcd, Vamp3, Rps17, Ifitm3, Stk10, Gnai2, Sirt7, P4hb, Ccnd3,
Cd37, Hspd1, Atp6ap1, Mmp8, Vps29, Akr1a1, Pgam1, Cd63, Ppia, Fuca1, Lgals3, Atp1b3, Rps23, Rgs14, Capza1, Rpl22, Cox7a2l, Mapk3, Pnrc2, Dynlrb1, Epb41, Cdk1, LOC100363671, Ahnak, Papss1,
Vsir, Rps2, Cnppd1, Epor, Cox6b1, Ptp4a2, Racgap1, Cd53, Taldo1, RGD1564318, Npm1, Zfand6, Cma1, Alox5ap, Srgn, Add1, Cd48, Bid, Nnat, Rpl12l2, Tma7, Hmgb1-ps33, Dhfr, Cdc42ep3, Rplp0,
Rpl13a, Polr1d, Itgb1, Ddx39a, Mcpt8l3, Cited2, H2az1, Hp, Ddx3x, Rpl36, Mcpt10, LOC100362049, Spr, Pla2g2a, Pfn1, Gda, Pdia3, Cd151, Hspa8, Prnp, Cxcl14, Tspo, Aprt, Rpl32l3, Ube2i,
Rabggtb, Stmn1, Psmb5, Ywhaz, Mcm7, Rps18, Fabp4, Set, Eef1g, Srsf11, Itga2b, Tmsb4x, Odc1, Rab10, Paics, Ccng1, Tuba4a, Rpl23, Nucb1, Vim, Gaa, Actg1, Ptma, Rfc4, Ywhah,
Eloc, Arpc4, Cnbp, Septin5, Rps5, Pik3cd, Sdcbp, Pttg1ip, Ndufa8, Cbx1, Calr, Prg2, Lmna, Selenop, RT1-CE12, Mgst2, Dut, Cox7a2, Serinc5, Arpc1b, Ctbp1, Txnip, Srd5a3, Copz1, Cat,
Rps8, LOC257642, Ywhag, Spint2, Cyld-ps1, Ppp1ca, Gns, Ptp4a1, Lcn2, Eif4g2, Churc1, Rps7, Lgals3bp, Rpl18, Cdo1, Eif4h, Clu, Ndufb4, Cltc, H2az2, Rps27a, Unc119, Eif2s1, Rpl27a, Hnrnpk,
Fhip2a, Rpl19, Map1lc3a, Tcn2, Ndufc2, Anapc5, Ratnp-3b, Tuba1a, Gng10, RT1-T24-4, Psma7, Eef1a1, Rps9, Cyb5a, Ndufb9, Hck, RT1-A2, Nudt4, B4galt6, Rpl7a, Atp2a3, Np4, Ccne1, Canx, Ap2m1,
Rpl17, S100a4, Cyba, Rpl29, Nxf1, Ezr, Sh3kbp1, Actb, Snrnp70, Rbm39, Scd, Hprt1, Tuba1b, Rps12, Rpl12, Tubb5, Cdc42, Hnrnpab, Zfp36l1, Tuba1c, Eno1, Ptgs1, Alad, Cox5a, Lypd8l1,
Srsf2, Rpl35, Rpl24, Dnaja1, B2m, Rgcc, Tmed2, Map3k1, Huwe1, Ppib, Cdc37, Rps6, Lgals9, Rpl18a, Calu, Coro1a, Ctse, Tspan8, Ndufb3, Rpl26, Blvra, Mgst3, Srsf5, Mrfap1, Arf4,
RT1-CE16, Top2a, Cox6a1, Map4k1, Myl6b, Gabarap, Hnrnpf, Rap1b, Rpl10, Gipc1, Hmgb2l2, Nup210, Pitpna, Capza2, Psmb9, Rpl11, Mpc1, Sod1, Hnrnpa2b1, Oaz1, Ceacam4, Ctsb, Cox8a, Rps19, Rpsa,
Sos1, Slc25a5, Cd82, Plekho1, Hsp90ab1, Ctsh, Myl9, Gnai3, Anxa2, Plek, C5ar1, Hmbs, Rps16, Anxa1, Rps4x, Snrpel1, Rpl8l1, Mgst1, Rps27l, Ndufb6, Arl4a, C4b, Arf1, Rps15, Dad1,
Padi4, Grn, Blmh, Rpl9, Psmb4, Trappc10, Fmo1, Rps3, Atp6v0c, Rpn1, Tp53, Pnn, Rnf130, Man2b1, Acadl, Sec62, Atp6v1a, Ctss, Rpl8, Tmed10, Npy, Cd9, Pex14, Marchf8

Down-regulated or lower (150):
Hbb-b1 Hba-a3 Ndufa5 Acaa2 Col3a1 Col5a1 Cox6a2 Uba52 Myh1 Csrp3 Col1a1 mt-Nd4 Fis1 Gnas Nol3 Mfge8 Stmp1 Bnip3l Myh4 Bglap Myl11 Cd59b Slc25a4 Pmepa1 Ppp1r1a
Thbs4 Slc25a3 Ctsd Myh7 mt-Nd1 Alox15 Adissp mt-Nd5 Cacna2d1 Csde1 Cdc25b Tnnt3 Nfix Gabarapl2 Ldhb Tnni1 LOC501503 Ybx3 Myh3 Pkm Atp5f1a Hbbl1 Ndrg4 Flnc Glul
Zfp106 RT1-DOa Atp1b1 Hagh Tnnc2 Neb Mdh1 Gpc1 Rps29 Klf9 Dlst Actn2 Fxyd1 Got1 Pvalb Eef1a2 Cacna1s Snca Rps2-ps1 Fabp3 Slc2a4 Atp5f1b Ckmt2 Drd3 Cryab
Casq1 Ldb3 Pabpc4 Atp5mc1 Bin1 Atp5f1e Gch1 Myh2 mt-Atp6 Myl1 Acta1 Tcap Rps3a Cox8b Hspb6 Rpl19l4 Gapdh mt-Nd2 Aldh1a1 Col1a2 Cox7b Pdk2 Acadm Col5a2 Rsad2
Cmc2 Pfkm Atp2a1 Des Camk2b Atp2a2 Ndrg2 Creg1 Pgam2 Tpm1 Igfbp6 Rpl39 Tmbim6 Sparc Mybpc1 Trim54 Furin Rpl3l Alas2 Ago2 Mdh2 Naca HBA1 Alpl mt-Co1
Rpl31 Myl3 Pdlim3 Cox4i1 LOC100361879 Rpl37 Tpt1 Rps15a Tpi1 Aldoa mt-Cytb Mgp Postn Atp5f1c Cst3 Ubb Nkx2-5 Ncoa4 mt-Co3 Tnni2 Ckm Dcn Ndufb8 Ubc
Cyc1
